Gene list: HEY2 KO MOUSE GSE6526 CREEDSID GENE 1511
Species: Mus musculus
Database: Enrichr library TF Perturbations Followed by Expression
Study: GSE6526
Set type: genes differentially expressed after knockdown, knockout, mutation or overexpression of the named gene
Resource: http://www.ncbi.nlm.nih.gov/geo/

Up-regulated or higher (205):
Ier2 Egr3 Tnfaip3 Itpripl2 Sdc4 Gnl3 S100a16 Ccn1 Cdkn1a Psat1 Dusp1 Dusp5 Crip1 Klf10 Btg2 Ppp1r15a Ccn2 Pmepa1 Timm23 H3f3b Serpinb2 Tkt Fst Impdh2 Anp32b
Egr1 Ugdh Chac1 Fam107b Plk2 Mthfd2 Bcar1 Piezo1 Rpl26 Rplp2 Tinagl1 Rpl28 Hspa1b Hbegf Asns Ereg Serpine1 Rpl17 Socs3 Fosl2 Cstb Dnajb4 Slc7a1 Flnc Cxcl1
Enc1 Ankrd1 Slc3a2 Hsp90aa1 Junb Hacd1 Ptp4a1 Akap12 Ifrd1 Msln Hspa1a Sat1 Kpnb1 Ankrd50 Srm MT2A Hmga2 Malat1 Tuba4a Mcfd2 Nhp2 Ndufa1 Hk2 Ppib Cnbp
Mafk Jun Jund Nop56 Nr4a1 Ier3 Nop58 Mrto4 Hars1 Rpl23 Myc Bloc1s2 Nme2 Lrrc59 Bhlhe40 Mat2a Chst1 Rps26 Slc2a1 Hsp90ab1 Krt19 Sertad2 Rpl41 F3 Ddit3
Utp4 Pcna Ddx3x Idi1 Eif1 Egr2 Col4a1 Timp1 Fosl1 Noct Pim1 Pakap Hmox1 Ndufa13 Bud31 Eef1a1 Spp1 Hsph1 Socs5 Uba52 Eif5 Lgals1 Olr1 Dnaja1 Fscn1
Dusp6 Hsd17b12 Csrnp1 Klf4 Eif3c Brd2 Fos Mcl1 Ranbp1 Nfil3 Klf6 Arl6ip5 Dnajb1 Atf3 Lgals3 Ier5 Errfi1 Nop2 Fosb Ptgs2 Eif6 Skil Mir22hg Pgk1 Emp1
Eif2s2 Ccnl1 S100a4 Epha2 Amd1 Map2k3 Sertad1 Phc2 Osgin1 Tubb6 Tpt1 Zfp36 Rhob Mak16 Eif5a Ctdp1 Nfkbiz C1qbp Tnfrsf12a Glrx5 Ppa1 Plaur Srsf5 Hspd1 Dusp4
Polr2k Cct5 Tars1 Slc30a4 Tsr1 Pkp1 Maff Swi5 Sgk1 Cd44 Hspb1 Ddx39a Phlda1 Gars1 Hspa5 Pcdh19 Cebpb Eif4a1 Rpl14 Nars1 Anxa8 Slc7a5 Rpl23a Gadd45g Ubc
Phf5a Rpl8 Actb Atf4 Rars1

Down-regulated or lower (333):
Acadm Acadsb Aco2 Adamts5 Adamtsl3 Akap11 Akr1a1 Aldh3a1 Angpt2 Ank1 Antxr1 Ap3s1 Appl2 Aqp1 Arhgap35 Arhgef25 Bnc1 Atp1b3 Atp5f1a Atp5mk Atp5pf Atp6v0e Atp6v1a Atp6v1f Atp6v1g1
Atraid B2m Bag3 Bicc1 Bloc1s1 Bmp4 Btf3 Btg1 Calhm5 Calr Cat Cavin3 Cbx6 Ccdc68 Ccng2 Ccni Cd164 Cd200 Cd24a Cd55 Cd81 Cd9 Cdc42ep3 Cdh11 Cdh2
Cdo1 Chchd2 Clec2d Clk1 Clta Col14a1 Col1a1 Col4a5 Commd3 Coro1b Cox6c Cox7a2 Cox7a2l Cpne1 Crip2 Ctbp1 Ctnnb1 Cxcl12 Cyb5a Cyba Cyp1b1 Dazap2 Dctn6 Ddah2 Ddb1
Ddx17 Dek Dennd5a Dpysl2 Dstn Dtx3 Dync1i2 Efemp1 Ehbp1 Eif4a2 Eif4b Emb Ephx1 Etfa F2r Fabp5 Fads1 Fat1 Fbln5 Fhl1 Filip1l Flot1 Foxc1 Fstl1 Fzd1
Fzd2 Gab1 Gabarapl1 Gas6 Gask1b Glt8d1 Glyr1 Gnai2 Gpam Gpc6 Gpx4 Gpx8 Grina Gstm2 Gstt1 Gxylt2 H2bc13 H3f3a Hexb Higd2a Hipk3 Hnrnpa0 Hnrnpul1 Homer3 Hsbp1
Hsd17b4 Id1 Idh1 Ifitm2 Ifitm3 Igfbp2 Igfbp3 Ik Il33 Islr Itgb5 Itm2b Itm2c Jpt1 Kpna2 Krcc1 Lamp1 Lamtor5 Laptm4a Leprot Lhfpl6 Lix1l Lratd2 Lrp1 Lrrc58
Ltbp4 Lum Lxn Lztr1 MARC2 Marcks Mat2b Mettl9 Mgp Mgst1 Mid1ip1 Mindy2 Pfn2 Mrfap1 Mrps6 Psap Mtch1 Mxra8 Myadm Myh10 Myo18a Myrf Naa38 Naca Nbr1 Ndfip1
Ndnf Ndrg1 Ndufa6 Ndufb4 Ndufs2 Neat1 Nek9 Nenf Nfe2l1 Nkain4 Nme1 Nop10 Npr2 Nptn Nrbp2 Ntan1 Nudt4 Oat Oaz1 Ogn Omd Id3 Ost4 Oxct1 Pafah2
Paics Paip2 Pamr1 Papss1 Parm1 Pawr Pcbp1 Pcbp2 PCDHB17P Pcdhga10 Pcmtd2 Pde5a Pdgfrb Pdlim2 Perp Pigp Pip4p2 Pla2g4a Plin3 Plod3 Plpp1 Pltp Pnp Polr2a Polr2m
Ppic Prdm6 Prelp Prkar1a Pkd2 Prmt2 Psenen Psme1 Ptgr1 Pxk Pmp22 Rab9 Ranbp9 Rasa3 Rasl11a Rbp1 Rcn2 Reck Reep5 Rere Rnase4 Rnf145 Rnf181 Rnf44 Rpl22
Rpl22l1 Rpl32 Rpl7 Rpn2 Rps19 Rps2 Rps7 Scand1 Scara3 Scpep1 Sdhc Selenok Selenop Sema3c Sema3d Sema3f Serinc1 Serpinb9 Serping1 Sesn1 Sfrp2 Sh3bgrl Skap2 Skp1 Slc12a2
Slc25a4 Slc44a2 Slc48a1 Slc5a3 Slc66a3 Smim14 Smoc1 Snai2 Snx18 Snx3 Spcs3 Sptssa Stmn1 Stx7 Sulf1 Sumo2 Surf1 Svil Synpo Tanc1 Tcp11l2 Tjp1 Tmbim6 Tmco1 Tmem106b
Tmem176b Tmem256 Tmem45a Tmem50a Tmem98 Tpp1 Trappc2l Trappc6b Tsen34 Tspan3 Tspan31 Tvp23b Txndc12 Txnip Ube2e1 Ube2h Ubr5 Ugt1a10 Uqcrh Vegfd Vkorc1 Vnn1 Vps26a Vps26c Vps28
Wdr6 Wdr83os Ypel2 Ypel3 Ywhae Ywhaq Zc2hc1a
